Organism: Homo sapiens
Source: Enrichr library LINCS L1000 Chem Pert
Set type: genes differentially expressed after treatment with a drug or compound
Resource: https://clue.io/

Up-regulated or higher (108):
- AASS (aminoadipate-semialdehyde synthase)
- ABCF2 (ATP binding cassette subfamily F member 2)
- ALDH3A2 (aldehyde dehydrogenase 3 family member A2)
- ANK1 (ankyrin 1)
- AOX1 (aldehyde oxidase 1)
- APMAP (adipocyte plasma membrane associated protein)
- ARHGEF10 (Rho guanine nucleotide exchange factor 10)
- ARID4B (AT-rich interaction domain 4B)
- ASPH (aspartate beta-hydroxylase)
- BAG3 (BAG cochaperone 3)
- BBIP1 (BBSome interacting protein 1)
- CAPRIN1 (cell cycle associated protein 1)
- CBLL1 (Cbl proto-oncogene like 1)
- CEP76 (centrosomal protein 76)
- CPD (carboxypeptidase D)
- CRK (CRK proto-oncogene, adaptor protein)
- CTNNAL1 (catenin alpha like 1)
- CUL9 (cullin 9)
- DBI (diazepam binding inhibitor, acyl-CoA binding protein)
- DICER1 (dicer 1, ribonuclease III)
- DYNLT3 (dynein light chain Tctex-type 3)
- ENTREP3 (endosomal transmembrane epsin interactor 3)
- FAM149B1 (family with sequence similarity 149 member B1)
- FBXO9 (F-box protein 9)
- GAPDH (glyceraldehyde-3-phosphate dehydrogenase)
- GJB3 (gap junction protein beta 3)
- GMFB (glia maturation factor beta)
- GNA15 (G protein subunit alpha 15)
- GRIK1 (glutamate ionotropic receptor kainate type subunit 1)
- HMBS (hydroxymethylbilane synthase)
- HNRNPH2 (heterogeneous nuclear ribonucleoprotein H2)
- HSPG2 (heparan sulfate proteoglycan 2)
- HUNK (hormonally up-regulated Neu-associated kinase)
- HUS1 (HUS1 checkpoint clamp component)
- IDUA (alpha-L-iduronidase)
- IFT122 (intraflagellar transport 122)
- IGF1R (insulin like growth factor 1 receptor)
- IGHMBP2 (immunoglobulin mu DNA binding protein 2)
- IL16 (interleukin 16)
- IL17RC (interleukin 17 receptor C)
- IMPG1 (interphotoreceptor matrix proteoglycan 1)
- IQSEC3 (IQ motif and Sec7 domain ArfGEF 3)
- ITCH (itchy E3 ubiquitin protein ligase)
- ITGA4 (integrin subunit alpha 4)
- ITGA8 (integrin subunit alpha 8)
- ITGB1BP1 (integrin subunit beta 1 binding protein 1)
- ITSN1 (intersectin 1)
- KAT8 (lysine acetyltransferase 8)
- KATNA1 (katanin catalytic subunit A1)
- KAZN (kazrin, periplakin interacting protein)
- KCNMA1 (potassium calcium-activated channel subfamily M alpha 1)
- KIF18B (kinesin family member 18B)
- KLHL9 (kelch like family member 9)
- KRT31 (keratin 31)
- LHX1 (LIM homeobox 1)
- LSM14A (LSM14A mRNA processing body assembly factor)
- MAP7D1 (MAP7 domain containing 1)
- MARS1 (methionyl-tRNA synthetase 1)
- MLEC (malectin)
- MPZL1 (myelin protein zero like 1)
- MYCBP2 (MYC binding protein 2)
- NASP (nuclear autoantigenic sperm protein)
- NFKBIB (NFKB inhibitor beta)
- NPRL3 (NPR3 like, GATOR1 complex subunit)
- NQO2 (N-ribosyldihydronicotinamide:quinone dehydrogenase 2)
- NR4A3 (nuclear receptor subfamily 4 group A member 3)
- NRIP3 (nuclear receptor interacting protein 3)
- NRXN2 (neurexin 2)
- OGT (O-linked N-acetylglucosamine (GlcNAc) transferase)
- PADI3 (peptidyl arginine deiminase 3)
- PAX4 (paired box 4)
- PDGFRA (platelet derived growth factor receptor alpha)
- PHKA1 (phosphorylase kinase regulatory subunit alpha 1)
- PLCE1 (phospholipase C epsilon 1)
- PRPF18 (pre-mRNA processing factor 18)
- PSG3 (pregnancy specific beta-1-glycoprotein 3)
- PSMD10 (proteasome 26S subunit, non-ATPase 10)
- PTK2B (protein tyrosine kinase 2 beta)
- PTN (pleiotrophin)
- RAF1 (Raf-1 proto-oncogene, serine/threonine kinase)
- RBKS (ribokinase)
- RELB (RELB proto-oncogene, NF-kB subunit)
- RETSAT (retinol saturase)
- RPA1 (replication protein A1)
- RPL12 (ribosomal protein L12)
- RREB1 (ras responsive element binding protein 1)
- RRP1B (ribosomal RNA processing 1B)
- SIGLEC8 (sialic acid binding Ig like lectin 8)
- SMC3 (structural maintenance of chromosomes 3)
- SOS2 (SOS Ras/Rho guanine nucleotide exchange factor 2)
- SPICE1 (spindle and centriole associated protein 1)
- TAFAZZIN (tafazzin, phospholipid-lysophospholipid transacylase)
- TAOK1 (TAO kinase 1)
- TAPBPL (TAP binding protein like)
- TBC1D1 (TBC1 domain family member 1)
- TEK (TEK receptor tyrosine kinase)
- TGFB2 (transforming growth factor beta 2)
- TJAP1 (tight junction associated protein 1)
- TXNRD1 (thioredoxin reductase 1)
- UBR7 (ubiquitin protein ligase E3 component n-recognin 7)
- USP15 (ubiquitin specific peptidase 15)
- WASHC3 (WASH complex subunit 3)
- XRCC4 (X-ray repair cross complementing 4)
- YME1L1 (YME1 like 1 ATPase)
- ZNF329 (zinc finger protein 329)
- ZNF512B (zinc finger protein 512B)
- ZNF821 (zinc finger protein 821)
- ZNF83 (zinc finger protein 83)

Down-regulated or lower (44):
ABCD1 ABHD5 ACKR4 ADCY2 AKR1C1 ARFIP1 ARID1A ARPP19 ASMT ATG3 ATP6V1E1 BABAM2 BBX BLK BTNL3 CALCB CDC14B CDC42BPA CIB2 CPS1 CPS1-IT1 CRB1 CYB5B DEPDC5 DHRS12
DNAL4 DPY19L4 EGR4 EHD1 EIF1AX EPHA7 EVA1B FH HADH HADHB HPCAL4 IGFBP1 IGFBP2 MAGEB2 NTRK2 PDIA6 PPP1R17 ZSCAN18 ZSCAN2

Set: CPC002 HA1E 6H-az 10417808-10.0
